Organism: Homo sapiens
Source: Harmonizome dataset NIBR DRUG-seq U2OS MoA Box Gene Expression Profiles
Set type: drug perturbation
Association: gene-drug perturbation associations by differential expression of gene following drug perturbation
Measurement: gene expression by RNA-seq

Increased expression (4):
LDHB, BLVRB, PSMD12, C12orf57

Set: BA-79-ZR48_0.01uM
Dose=0.01uM, Caffeic Acid, 5-Lipoxygenase Inhibitors;HIV Integrase Inhibitors;Antioxidants targeting ALOX5 (Novartis, 689043)
Link: https://pubchem.ncbi.nlm.nih.gov/compound/689043
